# ifenprodil-5463

Organism: Homo sapiens
Source: Harmonizome dataset CMAP Signatures of Differentially Expressed Genes for Small Molecules
Set type: small molecule perturbation
Association: gene-small molecule associations by differential expression of gene following small molecule perturbation
Measurement: gene expression by microarray

Increased expression (97):
- CCT8L2 (chaperonin containing TCP1 subunit 8 like 2)
- SFTPC (surfactant protein C)
- SPN (sialophorin)
- SLC34A2 (solute carrier family 34 member 2)
- CLEC4A (C-type lectin domain family 4 member A)
- LRRC17 (leucine rich repeat containing 17)
- TRIM49 (tripartite motif containing 49)
- KDM4B (lysine demethylase 4B)
- HAP1 (huntingtin associated protein 1)
- SLC6A8 (solute carrier family 6 member 8)
- BAIAP3 (BAI1 associated protein 3)
- GZMK (granzyme K)
- GPRIN2 (G protein regulated inducer of neurite outgrowth 2)
- TBCD (tubulin folding cofactor D)
- RNASE2 (ribonuclease A family member 2)
- ACKR5 (atypical chemokine receptor 5)
- MAPK14 (mitogen-activated protein kinase 14)
- RUBCNL (rubicon like autophagy enhancer)
- POU2F2 (POU class 2 homeobox 2)
- MTRF1L (mitochondrial translation release factor 1 like)
- RGS5 (regulator of G protein signaling 5)
- PTCRA (pre T cell antigen receptor alpha)
- RUFY3 (RUN and FYVE domain containing 3)
- IL33R (interleukin 33 receptor)
- MUC8 (mucin 8)
- IKZF1 (IKAROS family zinc finger 1)
- C22orf46P (chromosome 22 open reading frame 46, pseudogene)
- TBR1 (T-box brain transcription factor 1)
- AP4E1 (adaptor related protein complex 4 subunit epsilon 1)
- TNFRSF13B (TNF receptor superfamily member 13B)
- NRIP3 (nuclear receptor interacting protein 3)
- MS4A6A (membrane spanning 4-domains A6A)
- SOX9 (SRY-box transcription factor 9)
- PLAC4 (placenta associated 4)
- DHX35 (DEAH-box helicase 35)
- KCNMA1 (potassium calcium-activated channel subfamily M alpha 1)
- PAX2 (paired box 2)
- LILRA4 (leukocyte immunoglobulin like receptor A4)
- SPDEF (SAM pointed domain containing ETS transcription factor)
- STAT5B (signal transducer and activator of transcription 5B)
- RAPGEF5 (Rap guanine nucleotide exchange factor 5)
- ACSM3 (acyl-CoA synthetase medium chain family member 3)
- AIM2 (absent in melanoma 2)
- PGPEP1 (pyroglutamyl-peptidase I)
- KIR2DL3 (killer cell immunoglobulin like receptor, two Ig domains and long cytoplasmic tail 3)
- LAMA2 (laminin subunit alpha 2)
- MTSS2 (MTSS I-BAR domain containing 2)
- ANKRD2 (ankyrin repeat domain 2)
- APOM (apolipoprotein M)
- DSC3 (desmocollin 3)
- RPS6KA6 (ribosomal protein S6 kinase A6)
- HTR7 (5-hydroxytryptamine receptor 7)
- CYLD (CYLD lysine 63 deubiquitinase)
- SOX2 (SRY-box transcription factor 2)
- SP100 (SP100 nuclear body protein)
- BIN1 (bridging integrator 1)
- PTGER3 (prostaglandin E receptor 3)
- BRF2 (BRF2 general transcription factor IIIB subunit)
- FOXG1 (forkhead box G1)
- SNAP23 (synaptosome associated protein 23)
- NOP14-AS1 (NOP14 antisense RNA 1)
- HTR1B (5-hydroxytryptamine receptor 1B)
- MYO9B (myosin IXB)
- PNPLA3 (patatin like domain 3, 1-acylglycerol-3-phosphate O-acyltransferase)
- HOXA4 (homeobox A4)
- ATOH1 (atonal bHLH transcription factor 1)
- TSHB (thyroid stimulating hormone subunit beta)
- TMEM40 (transmembrane protein 40)
- LONRF3 (LON peptidase N-terminal domain and ring finger 3)
- MLLT10 (MLLT10 histone lysine methyltransferase DOT1L cofactor)
- CALD1 (caldesmon 1)
- ASTN1 (astrotactin 1)
- KCNA1 (potassium voltage-gated channel subfamily A member 1)
- DLGAP4 (DLG associated protein 4)
- SIGLEC7 (sialic acid binding Ig like lectin 7)
- HNRNPA3P1 (heterogeneous nuclear ribonucleoprotein A3 pseudogene 1)
- CDC14B (cell division cycle 14B)
- ANKRD40CL (ANKRD40 C-terminal like)
- NUP214 (nucleoporin 214)
- GDPD5 (glycerophosphodiester phosphodiesterase domain containing 5)
- AKR1C1 (aldo-keto reductase family 1 member C1)
- PLD1 (phospholipase D1)
- RARRES2 (retinoic acid receptor responder 2)
- SDHB (succinate dehydrogenase complex iron sulfur subunit B)
- HTR4 (5-hydroxytryptamine receptor 4)
- RBFA (ribosome binding factor A)
- CCL23 (C-C motif chemokine ligand 23)
- ADAM22 (ADAM metallopeptidase domain 22)
- SMPD2 (sphingomyelin phosphodiesterase 2)
- CDA (cytidine deaminase)
- COL9A3 (collagen type IX alpha 3 chain)
- ZFHX4 (zinc finger homeobox 4)
- TP53I11 (tumor protein p53 inducible protein 11)
- RAB2A (RAB2A, member RAS oncogene family)
- CPN2 (carboxypeptidase N subunit 2)
- NT5M (5',3'-nucleotidase, mitochondrial)
- MYO7A (myosin VIIA)

Decreased expression (99):
ABHD4, ACTR8, ANKRD40, APPL2, ARSB, BAK1, BCL2L2, BPGM, C1QTNF3, C5, CBX7, CENPQ, CHCHD7, CHPF, CISH, COL9A2, CPPED1, DBNDD1, DCAF17, DHRS11, DHRS3, ELOVL4, FASTKD5, GALNT14, GOLGA8B,
H2AC17, H3C8, HDHD3, HPS5, IDI2-AS1, INF2, IRF6, ITPKB, KIF16B, KLF11, KRT8P12, KYAT1, LRP5, MCRS1, MDK, MGC12488, MINDY1, MITF, MKS1, MOGS, MOSPD3, NALF2, NOCT, NPM3, PARP16,
PIM2, POLR3D, POMZP3, PRKAB2, PYCR3, RAB8B, RBM41, RBM42, RFTN1, RNF146, ROBO1, RPL23AP32, RPS6KC1, SCAI, SCAMP3, SCAMP4, SCUBE2, SH2B3, SH2D4A, SKI, SLC25A23, SLC25A28, SOX12, ST3GAL5, STAG3L4,
SULT2B1, TAF12, TBL1XR1, TCTN1, THUMPD2, TOLLIP, TRMU, TRPV1, TTC17, TUBA3D, UBQLN4, USB1, USP18, USP21, USP5, VGF, VPS37B, ZBED1, ZC3H3, ZNF211, ZNF571, ZNF639, ZNF668, ZNF74
